# CPC006 A549 6H-tamoxifen citrate-28.39

Organism: Homo sapiens
Source: Enrichr library LINCS L1000 Chem Pert
Set type: genes differentially expressed after treatment with a drug or compound
Resource: https://clue.io/

Up-regulated or higher (27):
ABCD3 ABR ADH5 AKR1C1 ARHGAP12 ASRGL1 ATP6V0E1 BTF3P11 C2CD5 C5 CASP6 CD40 CDC45 CDH3 CDK4 CLEC1B EPOR FBXO11 GRID2 ITGBL1 JUN KIAA0319 MAIP1 NOTCH1 NTRK2
PROS1 PTK2B

Down-regulated or lower (6):
ARHGAP25 ARID5B ATG9A BSPRY CALM1 CCHCR1
